Edoxaban (tosylate monohydrate)_SW 1088
Homo sapiens, Harmonizome dataset Tahoe Therapeutics Tahoe 100M Perturbation Atlas

Edoxaban (tosylate monohydrate) perturbation in SW 1088 cell line (Tahoe Therapeutics)

Set type: drug perturbation
Association: gene-drug perturbation associations by differential expression of gene following drug perturbation
Measurement: gene expression by RNA-seq

Increased expression (100):
COL6A3, ZC3HAV1, MYH9, B2M, SERPINE1, MT2A, MAP4K4, GPBP1, ESYT2, SPTBN1, HILPDA, COPA, DDIT4, GDNF, FMNL2, NAMPT, TNIP1, ADM, CALM2, HNRNPA1, PPFIBP1, GOLGB1, RSRC1, PRRC2C, SUN1,
PRKD3, ANXA1, RALA, PPP2R2A, MYL6, KDM6A, MPRIP, KTN1, JMJD1C, IGFBP7, PLOD2, PTK2, WDFY2, SAR1A, OTUD4, RSAD2, PCBP2, ARHGAP32, NSMCE2, ZNF451, TPI1, PKM, EPS8, B4GALT5, P4HA1,
PPP1R15A, UBR5, AFAP1, APOLD1, NUMA1, FXR1, ITGA5, TMED9, YME1L1, ATP11A, ZNF217, NPEPPS, PML, RNF114, MSN, PKN1, SPAG9, COL4A1, SMTN, NR3C1, CTNND1, ZNF148, PRKRIP1, DPYSL2, ITGA2,
PDIA6, HNRNPH1, EIF5, PIAS1, IFIH1, G3BP1, RBFOX2, RPL37, UACA, PATL1, SH3GLB1, ASXL1, DNAJC1, USP37, SRRM2, RSRC2, GNL3, ARRDC3, FNBP4, BIRC3, SMC3, CCNL1, RARS2, ANKRD17, SYNE2

Decreased expression (100):
GAPDH, HSPA5, IGFBP3, TIMP3, HLA-B, TGFBI, TRIO, RABGEF1, HSP90B1, CALD1, AKAP9, VIM, FTL, VCL, SERPINE2, CALU, TPM4, TMSB10, HLA-C, TFPI, P4HA2, POLR2A, GBE1, ANXA2, AP3B1,
EGFR, DCBLD2, FN1, GLIS3, EPAS1, COL6A1, TMEM165, UBE2H, RRBP1, SLC16A1, SEMA5A, LUC7L2, DST, CYP1B1, CSNK1A1, KCNMA1, SLC2A1, TPT1, ANKHD1, HIBADH, TM4SF1, NAV1, FAM20C, TAS2R14, MAP1B,
CXCL8, BSG, MEF2A, RPL11, POTEF, CANX, MON2, PRRC1, SQSTM1, ASCC3, H3-3B, SEMA3A, PAN3, TAX1BP1, GNAI2, GNAS, P4HB, ITGA3, SEC22A, SEPTIN2, STC1, TM9SF3, GNB1, TMEM158, NIPBL,
RPL27A, SLC8A1, RPS24, IARS1, ERRFI1, MAP4, ATP13A3, PALLD, COL5A1, TARS1, F3, ZMYND8, RASAL2, EFNA5, LCOR, ABCA1, CAMTA1, RNF216, RAI14, CALR, RORA, IMMP2L, PDLIM5, ZFC3H1, CDK13
